Set: BRD-A05565054_(2-ethylpiperidin-1-yl)(4-(hydroxydiphenylmethyl)-1H-1,2,3-triazol-1-yl)methanone_HEPG2_6.0_h_10.0_um
Species: Homo sapiens
Database: Harmonizome dataset LINCS L1000 CMAP Signatures of Differentially Expressed Genes for Small Molecules
Set type: small molecule perturbation
Association: gene-small molecule associations by differential expression of gene following small molecule perturbation
Measurement: gene expression by L1000 assay

Increased expression (34):
NSG1, ALG8, 1060P11.3, WDR7, MSMO1, LEF1, NT5E, SCGB1D2, PTN, TRDV3, S100A8, IDO1, KCTD14, CP, SELENOP, SCGB2A1, HMGCS1, CHI3L1, FMOD, S100A9, FGG, ME1, FABP7, CA2, AKR1B10,
TSKU, AKR1C3, HMGCR, PLCL2, CXCR4, SATB2, S100A14, PCK1, HLA-DQA1

Decreased expression (34):
ABCA1 ADI1 AGR2 BASP1 BIK BST2 CCN1 CD36 CDKN2A CPB1 DACH1 DCLK1 DHRS2 DLC1 EFEMP1 ELF1 FGF13 HOXC6 IL6ST NNMT PROM1 RHOBTB3 S100P SRSF7 STOM
STXBP2 TBX3 TCN1 TESC THBS1 TMEM47 TPBG TSPAN13 TSPYL5
